Gene list: CPC017 MCF7 6H-glimepiride-10.0
Species: Homo sapiens
Database: Enrichr library LINCS L1000 Chem Pert
Set type: genes differentially expressed after treatment with a drug or compound
Resource: https://clue.io/

Up-regulated or higher (35):
- ANGEL2 (angel homolog 2)
- ATXN2L (ataxin 2 like)
- BAIAP3 (BAI1 associated protein 3)
- CCND2 (cyclin D2)
- DDR2 (discoidin domain receptor tyrosine kinase 2)
- DPT (dermatopontin)
- FCGR2C (Fc gamma receptor IIc (gene/pseudogene))
- FGF18 (fibroblast growth factor 18)
- FSD1 (fibronectin type III and SPRY domain containing 1)
- HHLA1 (HHLA1 neighbor of OC90)
- MCM2 (minichromosome maintenance complex component 2)
- POLR1HASP (POLR1H antisense, pseudogene)
- PPP1R14B (protein phosphatase 1 regulatory inhibitor subunit 14B)
- RB1 (RB transcriptional corepressor 1)
- RRAGA (Ras related GTP binding A)
- RRP1B (ribosomal RNA processing 1B)
- THAP12 (THAP domain containing 12)
- ZNF10 (zinc finger protein 10)
- ZNF787 (zinc finger protein 787)
- ZNF79 (zinc finger protein 79)
- ZNF839 (zinc finger protein 839)
- ZNF84 (zinc finger protein 84)
- ZNF93 (zinc finger protein 93)
- ZNHIT1 (zinc finger HIT-type containing 1)
- ZNHIT2 (zinc finger HIT-type containing 2)
- ZNHIT3 (zinc finger HIT-type containing 3)
- ZNHIT6 (zinc finger HIT-type containing 6)
- ZNRF4 (zinc and ring finger 4)
- ZP2 (zona pellucida glycoprotein 2)
- ZPBP (zona pellucida binding protein)
- ZRSR2 (zinc finger CCCH-type, RNA binding motif and serine/arginine rich 2)
- ZSCAN12 (zinc finger and SCAN domain containing 12)
- ZSCAN16 (zinc finger and SCAN domain containing 16)
- ZYX (zyxin)
- ZZEF1 (zinc finger ZZ-type and EF-hand domain containing 1)

Down-regulated or lower (18):
GNG5, CLINT1, PDE4DIP, ZSWIM1, CCDC33, TIMM9, CASP6, ZXDB, DTNB, ZWILCH, ACKR4, ETF1, CD164, CLCNKB, ZWINT, CCDC40, ZXDC, ZSCAN5A
